Organism: Homo sapiens
Source: Enrichr library LINCS L1000 Chem Pert
Set type: genes differentially expressed after treatment with a drug or compound
Resource: https://clue.io/

Up-regulated or higher (51):
- CXCR4 (C-X-C motif chemokine receptor 4)
- CKB (creatine kinase B)
- PRKCI (protein kinase C iota)
- WNT5A (Wnt family member 5A)
- UGT2B28 (UDP glucuronosyltransferase family 2 member B28)
- RBP4 (retinol binding protein 4)
- CNN1 (calponin 1)
- COL6A1 (collagen type VI alpha 1 chain)
- FEZ2 (fasciculation and elongation protein zeta 2)
- FGFR3 (fibroblast growth factor receptor 3)
- NR4A2 (nuclear receptor subfamily 4 group A member 2)
- ALB (albumin)
- KNG1 (kininogen 1)
- GNAI1 (G protein subunit alpha i1)
- VTN (vitronectin)
- FST (follistatin)
- DEFB1 (defensin beta 1)
- MBP (myelin basic protein)
- IER3 (immediate early response 3)
- ABCG1 (ATP binding cassette subfamily G member 1)
- SLIT2 (slit guidance ligand 2)
- AP3S1 (adaptor related protein complex 3 subunit sigma 1)
- BEX3 (brain expressed X-linked 3)
- PCK1 (phosphoenolpyruvate carboxykinase 1)
- ENO2 (enolase 2)
- SPON1 (spondin 1)
- SOCS2 (suppressor of cytokine signaling 2)
- STC1 (stanniocalcin 1)
- H2AC6 (H2A clustered histone 6)
- TIMP3 (TIMP metallopeptidase inhibitor 3)
- THY1 (Thy-1 cell surface antigen)
- SDC2 (syndecan 2)
- EPCAM (epithelial cell adhesion molecule)
- LTBP1 (latent transforming growth factor beta binding protein 1)
- KLF9 (KLF transcription factor 9)
- HMGCS2 (3-hydroxy-3-methylglutaryl-CoA synthase 2)
- LEPROTL1 (leptin receptor overlapping transcript like 1)
- SSBP2 (single stranded DNA binding protein 2)
- NUP210 (nucleoporin 210)
- DIO1 (iodothyronine deiodinase 1)
- LBH (LBH regulator of Wnt signaling pathway)
- H2BC5 (H2B clustered histone 5)
- LAMP3 (lysosome associated membrane protein 3)
- TMEM47 (transmembrane protein 47)
- RGS1 (regulator of G protein signaling 1)
- PTPRC (protein tyrosine phosphatase receptor type C)
- HRG (histidine rich glycoprotein)
- SMA4
- ALDOB (aldolase, fructose-bisphosphate B)
- ENPP2 (ectonucleotide pyrophosphatase/phosphodiesterase 2)
- CXCL8 (C-X-C motif chemokine ligand 8)

Down-regulated or lower (61):
CDC20 TMEM97 KRT15 SOX9 PPP3CA PRC1 TPD52L1 DLK1 FHL2 CSE1L GABRP BEX1 PSMB8 CD9 TYMS S100P ADGRG2 CLIC4 USP22 KLK5 ARHGAP29 KRT7 MYBPC1 CDK1 BAMBI
LGALS3 DKK1 CAPN2 NAMPT TUBB4B OPN3 PCNA PDE4B ALOX5 CEACAM5 UBE2C AKR1B1 CD58 RARRES1 NEB S100A6 FABP7 FZD7 GTF2A2 FN1 SHC1 NQO1 ATMIN CCNB2 MTUS1
LTF CAV1 MMP7 CCND1 KRT14 FOXO3 NPY ERBB2 SNAP25 TOP2A TP53

Gene set: LJP005 BT20 24H-WZ-3105-10
